# LJP009 A549 24H-KIN001-220-0.37

Organism: Homo sapiens
Source: Enrichr library LINCS L1000 Chem Pert
Set type: genes differentially expressed after treatment with a drug or compound
Resource: https://clue.io/

Up-regulated or higher (7):
BAX, FDXR, RPS27L, CDKN1A, TFF1, CCNG1, DDB2

Down-regulated or lower (6):
COL3A1, CXCL14, CYP1B1, IMPA2, MFAP5, POSTN
